# CPC002 VCAP 24H-metoclopramide monohydrochloride-10.0

Organism: Homo sapiens
Source: Enrichr library LINCS L1000 Chem Pert
Set type: genes differentially expressed after treatment with a drug or compound
Resource: https://clue.io/

Up-regulated or higher (89):
AAGAB, ADH5, ADO, AGK, AGL, AKT3, ALDH6A1, ALG12, ALOX5AP, ANKRA2, ANXA7, APOE, ARHGEF17, ATF7IP, ATN1, ATP2A2, ATP2C1, BAX, BAZ2A, BCL6, BET1, BHLHE40, BRD3OS, CASP6, CCDC144A,
CCDC15, CD163, CD93, CDC14A, CDK8, CENPS, CFLAR, CHEK1, CLEC16A, COL6A3, CRX, CST8, CTBP2, CUL5, DLG1, DNMT3L, DPT, DTX2, DUSP11, ERG, ETV2, FEN1, FUBP1, GAPDH, GCLC,
GNB1L, GOSR1, GPR161, GSTM1, HEXA, ICOS, IDUA, IL17RC, INF2, ING1, INO80B, ITGA5, KCNK5, LAP3, LIMCH1, LOC145678, MAU2, ME2, MOG, MTCL1, NEUROG3, NOL3, NPDC1, NPRL3, NUP210,
P2RY13, PAFAH1B1, PLS1, PPP2R3C, PROM1, PROS1, PTPN2, RASGRF1, SOS2, TBC1D1, TM4SF1, TOR1AIP1, TRAPPC6A, ZNF10

Down-regulated or lower (120):
ABHD2, ACTB, ADAMTS7, ADAMTS9, ADCY1, ADGRA2, ADGRB3, ADI1, ADRB2, ALDH18A1, ALOX12, ALOX12B, ANKRD12, ANO10, AP1S1, APEH, APRT, ARHGEF40, ARMC8, ATN1, ATP5MJ, ATP6V0A1, ATP6V0A4, ATP6V1D, AURKA,
BABAM2, BCAP29, BCKDHB, BMP1, BTN3A1, CACFD1, CALU, CASP10, CCNC, CCNH, CCPG1, CD84, CDH18, CDKL5, CES3, CIAO3, CLDN9, CNGB3, CNTLN, COA1, COL4A6, COL5A1, COMMD4, CREBL2, CYP2D6,
DAXX, DDB2, DDX17, DEGS1, DLGAP1, DPF2, DUSP3, EXOSC4, FAM215A, FERMT2, FOLH1, FRAT1, FRAT2, FUBP1, FXR1, GABRA5, GABRG2, GALNT11, GFI1B, GK, GM2A, GMIP, GPATCH3, GPX1, GPX7,
GRAMD1C, GRK3, GTPBP4, GUCY1A2, HEATR1, HMGCS1, HNRNPC, IKBKE, IL1B, IPO7, ITGA2B, ITGB5, KAT8, KIF14, LAGE3, LSR, MYLK, NPEPL1, OPLAH, OXCT1, PIP4K2B, PKLR, PRKACA, PSME2, PTPRC,
REEP4, REEP5, RNF128, RPL18, RRP12, RXYLT1, SATB1, SLC22A1, SMNDC1, SPTAN1, SSTR3, STAT5B, TADA3, TENT4A, TFDP1, TGFBR2, TOR1A, TRPM3, WASF3, ZC2HC1C
